Organism: Homo sapiens
Source: Harmonizome dataset Tahoe Therapeutics Tahoe 100M Perturbation Atlas
Set type: drug perturbation
Association: gene-drug perturbation associations by differential expression of gene following drug perturbation
Measurement: gene expression by RNA-seq

Increased expression (100):
ACTG1, ZNF292, H1-4, ELF3, WWOX, NCKAP1, FTH1, FTL, MYH9, RPS12, OGA, UGCG, NRIP1, B2M, RPL4, PPP2R2A, RPS8, DHX9, MAP3K2, CTTN, PUM2, H1-0, FHIP1A, RPS19, KLF6,
RPS2, ZFR, VEZT, CCNT2, RPL32, RPL37A, CELF1, DDX17, BHLHE40, RPLP2, PDE4D, DHRS3, RAB1A, RPL26, NAMPT, CAMTA1, DCAF5, CTNNB1, RPL6, CCNL1, RPS29, BNIP3, AFDN, USP3, SYNCRIP,
DSG2, BIRC2, RPL9, PTBP2, RPL27, CDC42BPB, CMTM6, PTP4A2, PREPL, NFKB1, B4GALT5, LRRFIP2, SETD5, RPS3A, ZFAND6, PSMB1, RPL3, RPS27A, TOP2B, DDIT4, CREBRF, KPNA1, GPX4, WAC, ZNF706,
PNISR, SNX9, TMA7, LCORL, SELENOK, RPS7, RPS10, ANKRD12, MAPK1, UBE2D3, SLC20A1, GPCPD1, UBQLN1, QKI, NEK7, IST1, VAPA, RNF24, NPEPPS, ELP2, CNOT4, HIF1A, UBA2, PLAUR, RPS25

Decreased expression (100):
LDHA, IGFBP3, ASPH, NDRG1, HMGA1, ALCAM, POTEF, PKM, PSD3, TMSB10, TPM4, EGFR, PAX8, SVIL, CCND1, HSP90B1, BPTF, EGR1, TXNRD1, LIMCH1, PABPC1, UBE2E2, HSP90AB1, ZBTB20, HSPA5,
MT2A, ENO1, LOC112694756, DLC1, TTC3, LRRFIP1, HMGA2, GPRC5A, CD44, AGAP1, BICD1, KRT7, FNDC3B, LRBA, FLNB, HNRNPA2B1, AHNAK, VCAN, CANX, SIPA1L3, ADAM10, OSBPL10, ITGB8, ZNF638, CREB5,
ITGA6, LAMA4, RBMS3, LMAN1, DSCAML1, ANXA3, VDAC1, PHLDB2, IGF2BP2, IARS1, MAP4, ERBIN, KRT19, TAOK1, ANXA1, BRIP1, TBC1D5, HERC4, NUFIP2, SRRM2, AFF1, MYADM, TNIK, VMP1, TMSB4X,
UACA, PTPRK, GNPDA1, TIMP2, F3, GPR39, SPDYA, LAMC1, PLEKHA1, HSP90AA1, PMEPA1, EEF2, CALR, SH3KBP1, RAD51B, P4HA1, CDCP1, CCDC138, PTK2, MAML2, TCF12, EZR, SRGAP1, ADAM9, SPINT2

Set: Fostamatinib (disodium hexahydrate)_HEC-1-A
Fostamatinib (disodium hexahydrate) perturbation in HEC-1-A cell line (Tahoe Therapeutics)
